# BRD-K04534322_-666_MCF7_6.0_h_10.0_um

Organism: Homo sapiens
Source: Harmonizome dataset LINCS L1000 CMAP Signatures of Differentially Expressed Genes for Small Molecules
Set type: small molecule perturbation
Association: gene-small molecule associations by differential expression of gene following small molecule perturbation
Measurement: gene expression by L1000 assay

Increased expression (21):
ANXA1, 1060P11.3, INSIG1, MFAP5, FTH1, H2AC6, SOD2, NFIL3, COMP, NID2, NPTX2, SCGB2A2, MYC, DDIT4, TXNIP, ATF3, CCL18, SCGB1D2, ARHGEF2, MAPKAPK5, SSBP2

Decreased expression (10):
- TBX2 (T-box transcription factor 2)
- NFIB (nuclear factor I B)
- CA2 (carbonic anhydrase 2)
- CDC42 (cell division cycle 42)
- BAG3 (BAG cochaperone 3)
- TACSTD2 (tumor associated calcium signal transducer 2)
- DNAJC9 (DnaJ heat shock protein family (Hsp40) member C9)
- SNRPB (small nuclear ribonucleoprotein polypeptides B and B1)
- DKK1 (dickkopf Wnt signaling pathway inhibitor 1)
- ZDHHC6 (zDHHC palmitoyltransferase 6)
